# Genes Changed In Mouse Microglia During Accelerated Aging PMID26001565

Organism: Homo sapiens
Source: Enrichr library HDSigDB Human 2021
Set type: gene signatures collected for Huntington's disease research
Resource: https://www.hdinhd.org/

Genes (562):
SLFN5 H3C15 ABHD11 ELMO1 LGALS3 CEP68 ZBP1 EIF2AK2 PELI2 GNPDA2 SIGLEC14 CYBB LAG3 SH3PXD2B CSF2RB SALL2 ZMPSTE24 SMPDL3B PIGC MYO1F IGBP1 PPP1R2B C3 CFB ATP6V1B2
CD84 RPS6 RPS3 TACC3 FCGR2A NPC2 RPL36A CEP55 ATF3 GGTA1 RPS5 TUBB6 BTBD3 CAPG PNPLA7 ARMC3 F2R SLC2A1 ARPC1B CTSZ CD34 TMEM135 TSPAN13 ZCCHC14 SLC2A6
RAB3IP GLB1 CCNG1 PDLIM5 CKS1B TLR2 LAMP1 RAB11FIP5 TCIM RCN1 STMN1 BCL2 HLA-DQA2 TEP1 TPI1 CX3CR1 LRBA TPPP FTH1 RPS26P11 SRXN1 CASP5 MSRB2 HLA-DMB KHDRBS3
IRF1 GPRASP1 IFIT2 MX2 GRN MKRN1 PYHIN1 NME1 VAT1 RPL7A PSMB9 SALL1 TSPYL1 NUDT19 CP FCGR2B CCL18 DYNLT3 UPK1B CST7 EBF1 STK17B CALM2 KCTD12 H3C14
CDKN1A OGFR ZNF597 HSPE1 NACA MMP12 CD74 SESN1 TCF7L2 TDRKH DIP2B IFIT3 SLFN12L ZNF691 STK26 MICAL3 PFDN5 PIP4K2A RPS10 SNN RPL36AL COX5A RBBP6 HLA-DQB2 ICAM1
LRPAP1 APOBEC1 IFI30 MVP EIF3I CH25H RRM2 APLP2 HCST MYO1B MARCKSL1 OAS2 NAP1L1 RTRAF PPP1R2 PRC1 GAA TUBB2A CMTM6 OAS3 NDUFA1 BCL2A1 SCPEP1 SSR4 GNB4
EEF1D ST3GAL6 AXL CCR5 FYB1 RPL28 RPS11 CTSE CCL4L2 CTSD RPS24 IER3 USE1 MX1 USP18 FEZ2 HHEX ABCB4 SLFN13 GMPR2 EEF1B2 CEP170 POLD1 RRM1 GOLM1
ASB2 ARL11 SP100 IGF1 TNRC6B RPS9 MBNL2 RPL24 CTSS ZNF367 MYO9B CCDC18 TUBA1A MIF NUDT9 C4B TRIM36 NAALAD2 GPR65 KIF22 CD83 CXCL9 IL17RA RPS15 COMP
STXBP2 TRIM65 RPS26 MS4A6E ETS1 RPL9 EIF3F TLR1 LGALS1 DDAH2 PRDX5 SOAT1 RPL38 GALNS GAPDH RNASE6 MFNG SAMSN1 ITGA9 ATP5ME RPS14 OLR1 TRIM59 HBEGF CENPA
RPS21 PLD3 CD9 SLAMF8 CD164 KLHL9 GPNMB RNASE4 FCGR3A PLCL2 TNFSF8 FXYD5 TXNIP RPL37 CTTNBP2NL ATP5MJ GIMAP1 EEF1A1P5 SEMA6D APOBEC3G C4B_2 CHST2 ATP1A1 RAB6B RPL17
CXCR4 NFATC1 CASK FCGR2C KLF7 SP140L PSAT1 GBP4 APOE B2M CCL3 RPS4X PAK1 TMEM154 SERPINF1 ZNF606 SELENOW SGO1 GBP7 IFITM1 PTPRE SLC35E3 RPL27 ELOC CDK5R1
SLFN12 EEF1G ACOT9 CYB5R1 MED26 TSPAN32 TJP1 CD36 FCGR3B RAB7B MCM6 RPS13 EPN2 HMGN2 SP140 DOCK4 PPA1 COLGALT1 BBC3 ADAM9 CCL4 IRF9 TMPO C2 UBE2L6
LGALS3BP ATP2C1 ADSS1 POLE3 APOBEC3D CD300LF CSTB MNDA GDPD3 FCER1G CCR6 PLK1 CD68 SH3BGRL3 RPS25 FGL2 CD69 COX6A2 RPL31 CCL3L3 IFITM3 HPGD OAS1 PLPP6 ZFAS1
P2RY12 DAAM1 RPS2 EGR2 EGR1 BOLA2 CCL5 GIMAP7 TRIM25 ST14 CSF1 IL16 IL1R1 TSPYL6 APOBEC3B NUMB RASGRP3 RPL18 MAGEE1 RPL12 TRIM2 PCDHB15 SNRPD2 ATP5PF SLC40A1
SIGLEC5 TMEM263 GLRX KLHL7 LIPH NID2 ZFP37 PKIB CORO1C H2BC5 ARHGAP24 PYGL KBTBD7 IGSF6 SERINC3 APOBEC3H SLC44A1 UNG VCAM1 PRKCE BTBD1 CCL4L1 MS4A4E TIMELESS HLA-DQB1
CCL2 CCL3L1 GIMAP6 CLEC7A RASSF4 PABPC1 RPS12 ANKH CD48 DPP7 ID2 APOC1 ZC3H15 SLMAP CTSB DUSP7 UHRF1 RACK1 CD52 BOLA2B ANXA3 RPL30 TPD52 PARD3B P2RX4
CHN2 CKB RPN2 IFITM2 CD63 ADGRE1 HLF REEP5 MBNL1 CD44 GLTP PTPRF PDGFA NPNT ATAD2 TBC1D8 MKRN4P EIF3K SEC14L2 APOBEC3F IRGM IFIH1 SLC24A3 LMNB1 BBS9
NRARP TNFSF13B NAB1 H3C13 GARS1 IQGAP1 TUBA1B SLAMF9 EEF1A1 DAB2 USP41P IGBP1C CXCL16 IDH2 RPL39 PDLIM4 JAM3 MS4A6A GBP3 PTGER3 COTL1 CLIC4 IVNS1ABP C3AR1 AMIGO1
TUBB2B ITGAX PLEKHA1 MMD RPL27A MCM5 C4A DHX58 IL1B SH3BGRL RAP2B CTSH PEBP1 CALM3 PPP3CA ALDH2 CHST1 TMEM160 MAN2B1 EPSTI1 STAT1 THYN1 SLC2A5 RSAD2 BCL9L
CXCL13 CCDC86 CLSPN TESK1 SEMA4B CD300LD CD274 ZNF329 OASL2P SERF2 LIMS1 RPLP1 PCNA UAP1L1 BTG2 MANBA MANSC1 C1QB ADGRG5 MATN1 RPS27L RPS8 SFT2D2 RPL29 SLFN11
RAI14 PABPC3 RTP4 STAT2 MAFF RASSF3 PLAU PRKAB1 PSME1 GNPTAB OSM CTNND2 CXCL10 ADRA2A SDC3 JAM2 RNF167 GUSB CDKN2AIP COX5B P2RY13 RPS19 IFI44 EBF3 CASP4
CLEC2D NFIA RPL3 RELL1 SELENOH RAB33B TGFBR1 PPM1L SLC44A2 RPL34 TCF4 ANXA5 PDYN COX4I1 SLCO2B1 GBP2 EIF3H GBP1 HLA-DQA1 EPB41L3 MS4A4A AP3M2 LSM4 ZFP30 RPL13A
NPM1 H2AC20 PARP14 MAPK14 PPP1R2P1 LY9 RRAS2 HIF1A SPP1 COX6A1 GAB1 COX6C

Study: PMID:26001565
